Organism: Mus musculus (genes given as human orthologs)
Source: ChEA3 benchmark signatures
Content: genes that go up after a single transcription factor is knocked out, knocked down or overexpressed (GEO study)

Genes (281):
VPS29, NDUFA2, PRNP, LAMP2, EMC4, FXYD6, IFT20, MBNL1, PSMA4, ACTG2, ATP5PO, GSTO1, DYNLL1, PHF5A, OST4, STBD1, DAZAP2, COLGALT1, MFAP5, NDUFV2, H2BC6, FHL1, H4C8, GABARAPL1, WBP2,
PSMA2, MOCS2, SLC39A6, FN1, HINT1, ATP5MC3, LCE1F, FABP3, ATP5IF1, ECM1, BICD2, AIF1L, TAX1BP3, POLR2G, UBL5, NPPB, MCRIP1, PDRG1, EMP3, UQCRH, MFGE8, TMEM109, ARPC3, HSPB8, NDUFA6,
ZC2HC1A, COX17, PSENEN, THOC7, ELOB, RPS19, PFDN2, SMIM14, ZWINT, ADPRH, NDUFS7, UROD, COX4I1, NDUFA7, TMEM242, CITED2, NDUFB6, CDC42EP3, COL4A2, PRDX2, COL8A1, H2BC7, GABARAP, SPARC, BGN,
POMP, TAGLN2, GLIPR1, ACTA2, SSR4, TAGLN, MCTS1, MYL6, TPM2, TIMP3, NPC2, PHGDH, MRPL33, ATRAID, CRLF1, CSRP1, MRPS12, ATP6V1D, SDF2, SYDE1, POLR2L, STX7, CHAC1, TMEM147, RPS29,
PCOLCE, FZD7, RBX1, SRP14, NPM1, ANXA1, TCEAL8, DCTN3, OXCT1, ANAPC16, ATP5F1B, LORICRIN, SEC11A, MBNL2, SNRPD2, PSAP, TIMP1, PSMB7, LAPTM4A, ATP6V1E1, SNX2, CAPNS1, SNX18, RPS11, APP,
UQCR10, ATP5MG, GPX8, NDUFA1, DDIT3, NEDD9, DBI, TRAPPC4, PLGRKT, RPS27A, COX6A1, ACOT13, GINM1, GAS6, PSMD4, TRAPPC1, PSMD13, VPS28, CSTB, CRYAB, ATP1B3, LGALS3, BEX3, RPS8, FKBP9,
CUTA, DYNLRB1, CCN4, SLC35E3, SMPD1, RPL27, PPIC, PSMB4, CYB5R3, CFL1, MOXD1, COL4A1, DLK1, H3-3B, SEC61G, MYLK, BTF3, SQSTM1, NNMT, ETFB, TBCA, PSMA7, ATP6V0E1, PHLDA3, LAMTOR4,
PFDN5, NDUFC1, DPP7, VMA12, GRN, H2BC4, UBB, PSMB2, ERP29, SPCS1, PRCP, MRPS33, DEGS1, NIBAN2, RPS4X, DUSP1, F2R, UQCRC2, H2BC9, TIMM8B, RPL23, UFC1, CRIP2, BRK1, CD151,
ISCU, NOX4, ADIPOR1, TSC22D1, HSPA2, COX6C, H2BC11, CLIC4, TPM1, ATP6AP1, AKAP12, RPS16, UQCC2, LAMP1, CSRP2, ATP6V0B, LITAF, SERF2, COPS9, ATF5, CHCHD1, LSM8, ARF3, MIEN1, CDKN2B,
HOXA5, DES, LIPA, PSMC2, NPTN, HYPK, H1-2, TCAF2, RPL34, CDK5RAP3, RAB15, COX14, RPS7, HOXC6, PRDX1, SNX24, TUBA1A, NDUFA13, COX6B1, NRP1, HIGD2A, LOXL1, INHBA, HACD3, RPL9,
ATOX1, SEM1, S100A10, S100A11, RPL41, SMDT1, TSC22D2, MGP, TCEAL9, CST3, LEPROTL1, B3GNT2, RGS10, CRCT1, PRKACB, H4C1, PMP22, NME1, TMEM256, RPS6, CCT8, PKIA, NEDD8, NARS1, TMEM126A,
AKR1A1, RPS3, DAD1, PPIA, NUPR1, ENO1

Experiment: BPTF KO MOUSE GSE48123 CREEDSID GENE 2328 UP
